# BRD-K33967077

Organism: Homo sapiens
Source: Harmonizome dataset LINCS L1000 CMAP Chemical Perturbation Consensus Signatures
Set type: small molecule perturbation
Association: gene-small molecule associations by differential expression of gene following small molecule perturbation
Measurement: gene expression by L1000 assay

Increased expression (46):
- ADH5 (alcohol dehydrogenase 5 (class III), chi polypeptide)
- PCDH11X (protocadherin 11 X-linked)
- CHMP4A (charged multivesicular body protein 4A)
- DYNC2H1 (dynein cytoplasmic 2 heavy chain 1)
- CCR7 (C-C motif chemokine receptor 7)
- DZANK1 (double zinc ribbon and ankyrin repeat domains 1)
- PSMD9 (proteasome 26S subunit, non-ATPase 9)
- JMJD6 (jumonji domain containing 6, arginine demethylase and lysine hydroxylase)
- IL21R (interleukin 21 receptor)
- CDC20 (cell division cycle 20)
- HCLS1 (hematopoietic cell-specific Lyn substrate 1)
- ZNF550 (zinc finger protein 550)
- TEAD3 (TEA domain transcription factor 3)
- MEF2D (myocyte enhancer factor 2D)
- SMYD3 (SET and MYND domain containing 3)
- SLA (Src like adaptor)
- IL2RB (interleukin 2 receptor subunit beta)
- CAMKMT (calmodulin-lysine N-methyltransferase)
- NPAS3 (neuronal PAS domain protein 3)
- ARHGAP45 (Rho GTPase activating protein 45)
- SLC4A4 (solute carrier family 4 member 4)
- ETV7 (ETS variant transcription factor 7)
- HOXA5 (homeobox A5)
- COL4A5 (collagen type IV alpha 5 chain)
- PIK3CD (phosphatidylinositol-4,5-bisphosphate 3-kinase catalytic subunit delta)
- ZNF133 (zinc finger protein 133)
- C11orf16 (chromosome 11 open reading frame 16)
- SDK2 (sidekick cell adhesion molecule 2)
- PARP8 (poly(ADP-ribose) polymerase family member 8)
- QDPR (quinoid dihydropteridine reductase)
- LAMA2 (laminin subunit alpha 2)
- DNAI4 (dynein axonemal intermediate chain 4)
- ADCYAP1R1 (ADCYAP receptor type I)
- ESR2 (estrogen receptor 2)
- HUNK (hormonally up-regulated Neu-associated kinase)
- TRAF6 (TNF receptor associated factor 6)
- PIGB (phosphatidylinositol glycan anchor biosynthesis class B)
- SRGN (serglycin)
- DNAJC24 (DnaJ heat shock protein family (Hsp40) member C24)
- CCDC57 (coiled-coil domain containing 57)
- CCL23 (C-C motif chemokine ligand 23)
- NEK9 (NIMA related kinase 9)
- DNAJC1 (DnaJ heat shock protein family (Hsp40) member C1)
- DZIP1 (DAZ interacting zinc finger protein 1)
- SULT4A1 (sulfotransferase family 4A member 1)
- RET (ret proto-oncogene)

Decreased expression (71):
- SH3BP5 (SH3 domain binding protein 5)
- ELP1 (elongator acetyltransferase complex subunit 1)
- GRK4 (G protein-coupled receptor kinase 4)
- MAPKAPK3 (MAPK activated protein kinase 3)
- CLDN4 (claudin 4)
- ALDOA (aldolase, fructose-bisphosphate A)
- MPL (MPL proto-oncogene, thrombopoietin receptor)
- ATMIN (ATM interactor)
- ASGR1 (asialoglycoprotein receptor 1)
- TSSK2 (testis specific serine kinase 2)
- ASIP (agouti signaling protein)
- EPHA3 (EPH receptor A3)
- UBFD1 (ubiquitin family domain containing 1)
- DCAF1 (DDB1 and CUL4 associated factor 1)
- KLHL1 (kelch like family member 1)
- PDE8B (phosphodiesterase 8B)
- DNASE1 (deoxyribonuclease 1)
- CPNE1 (copine 1)
- LINC00574 (long independently transcribed non-coding RNA 574)
- CHMP2B (charged multivesicular body protein 2B)
- CLDN7 (claudin 7)
- USP29 (ubiquitin specific peptidase 29)
- VGLL1 (vestigial like family member 1)
- TSSK1B (testis specific serine kinase 1B)
- AMH (anti-Mullerian hormone)
- E2F2 (E2F transcription factor 2)
- GLUD1 (glutamate dehydrogenase 1)
- IL22RA1 (interleukin 22 receptor subunit alpha 1)
- UBQLN3 (ubiquilin 3)
- SLC6A20 (solute carrier family 6 member 20)
- KIF11 (kinesin family member 11)
- FSCN2 (fascin actin-bundling protein 2, retinal)
- SMCP (sperm mitochondria associated cysteine rich protein)
- ARHGEF38 (Rho guanine nucleotide exchange factor 38)
- ZNRF4 (zinc and ring finger 4)
- AGBL5 (AGBL carboxypeptidase 5)
- PRDM12 (PR/SET domain 12)
- SIGLEC9 (sialic acid binding Ig like lectin 9)
- MTSS1 (MTSS I-BAR domain containing 1)
- MMP15 (matrix metallopeptidase 15)
- GUCA1A (guanylate cyclase activator 1A)
- HELLS (helicase, lymphoid specific)
- ACTL7A (actin like 7A)
- BMP15 (bone morphogenetic protein 15)
- CCNP (cyclin P)
- SPMAP2 (sperm microtubule associated protein 2)
- AFP (alpha fetoprotein)
- PRND (prion like protein doppel)
- ANGPTL2 (angiopoietin like 2)
- TOPBP1 (DNA topoisomerase II binding protein 1)
- UBXN2B (UBX domain protein 2B)
- GDF9 (growth differentiation factor 9)
- GP2 (glycoprotein 2)
- RASL10A (RAS like family 10 member A)
- IRGC (immunity related GTPase cinema)
- NINJ1 (ninjurin 1)
- FNDC11 (fibronectin type III domain containing 11)
- C22orf31 (chromosome 22 open reading frame 31)
- OVOL1 (ovo like transcriptional repressor 1)
- OSBP2 (oxysterol binding protein 2)
- CTAGE11P (CTAGE family member 11, pseudogene)
- SERPINA7 (serpin family A member 7)
- OAZ3 (ornithine decarboxylase antizyme 3)
- KATNIP (katanin interacting protein)
- EMILIN2 (elastin microfibril interfacer 2)
- INCENP (inner centromere protein)
- PLA2G4A (phospholipase A2 group IVA)
- ENPP1 (ectonucleotide pyrophosphatase/phosphodiesterase 1)
- TUBB1 (tubulin beta 1 class VI)
- MT2A (metallothionein 2A)
- SLC11A1 (solute carrier family 11 member 1)
